Cell-essential genes in DOV13
Homo sapiens, BioGRID ORCS

Genes with a Scaled Bayesian Factor (BF) greater than 0 were identified as fitness genes (hits) for this cell line in this CRISPR screen. The modified BAGEL analysis computed gene-level BFs by the sgRNAs by averaging them instead of summing them. A 5% FDR threshold was used.

Cells: DOV13 (Ovarian Cancer Cell Line)
Setup: Timecourse, 14 Days
Phenotype: cell proliferation
Library: Human CRISPR Library v.1.1 (CRISPRn, knockout, Cas9)
Format: Pool, negative selection
Genes scored: 17995
Analysis: BAGEL
Hit criterion: Score.1 (Bayes Factor) > 0.0
Study: Behan FM (2019), PMID 30971826

Hits (1668):
YRDC YARS1 XAB2 UBL5 UBIAD1 UBE2I UBA52 POLR1F TRAPPC3 THOC2 SRSF3 SRP19 SPC24 SNRPG SNRPE SNRPD3 SNRPD1 SNRPA1 SMU1 SF3B5 SF3B3 SF3B6 SARS1 RRM1 RPS8
RPS7 RPS3 RPS28 RPS23 RPS20 RPS19 RPS18 RPS15A RPS15 RPS12 RPS11 RPL8 RPL7A RPL5 RPL37A RPL34 RPL31 RPL30 RPL3 RPL27A RPL23A RPL23 RPL21 RPL18A RPL17
RPL15 RPL13 RPL12 RGPD6 RBX1 RAN RAC1 PUF60 PSMC2 PSMB6 PSMB4 PSMA6 PRPF38A PPIAL4G POLR3B POLR2K POLR2F POLR2B POLR2A PLK1 PLGLB2 PHB2 PHB1 PCNA PAFAH1B1
LTO1 NUTF2 SNU13 NAPG NAA50 MAK16 KIF11 IARS1 HNRNPL GSPT1 GPX4 GPN2 FAM86B1 EIF1AX EEF1A1 DHDDS DDX56 DAD1 COPB2 CCT6A CCT3 BCL2L2-PABPN1 AURKB ARPC4 ALG2
RPL24 CIAO3 XRCC6 POLR2C EIF4A3 RCC1 GGPS1 SNRPF CSE1L PSMA7 EIF6 NIFK RPL22 PAK1IP1 YKT6 TUBA1B PSMA3 DTL AARS1 POLD1 CTDP1 PSMD12 PRPF19 GINS1 ACTR2
DBR1 KIF23 RPA3 ATP2A2 RPS4X SS18L2 RPS14 PPWD1 CDK1 EIF3F CARS1 CDC27 RANGAP1 ABCE1 TOP2A WDR33 UBTF TCP1 CCNK MED6 NUS1 NCBP1 RUVBL2 PRELID3B RPS21
CCT8 USP39 RHEB CHMP2A ARIH1 RPL10A RPL11 POLR3A ERCC3 VCP SRP54 KIF18A TBCB HNRNPK EIF2B2 COPB1 GTF2E2 RPL26 RPS5 UBR4 MAD2L1 NIP7 SSU72 PSMC4 CPSF3
MDN1 SF3A3 ESPL1 SRSF1 ORC6 SART3 BIRC5 EEF2 POLR1B CDT1 CDC20 DDOST CDC16 ECD UBE2D3 EIF4E RRN3 ZPR1 GTPBP4 MED11 ABCB7 DDX21 SYMPK SAE1 NARS1
LSM5 SNRNP200 LAS1L ITGB5 PES1 POLR3K SRSF2 LSM2 NOP56 EIF3B RPL19 PSMC3 FCGR1BP FAU SF1 DARS1 DYNLRB1 HDAC3 ARL2 RBMX KIF4A MCM7 DDX54 WEE1 LUC7L3
ACTR3 WDR1 RPSA SACM1L CSNK1A1 RPL36 ALG1 RSL24D1 MCM3AP NOP16 NUCLEOLIN FARSB RPL32 AQR LSM3 RRAGC TAF6 TTC27 RPLP1 HMGCS1 PPIL2 ATP6V1A TSR2 EFTUD2 NPIPA5
SMC4 GTF2A2 EPRS1 PRELID1 ERH PSMA2 ACTR10 KAT8 CLP1 POP5 SPC25 MARS1 SNW1 PGGT1B YBX1 RPA2 MED4 NSF MED22 MFAP1 RPF2 DKC1 MED20 IGBP1 CRNKL1
NEDD8 CHEK1 ANKLE2 POLR2G DHX37 CDC7 HAUS6 INTS11 NAPA ANAPC10 ZFP36L1 SF3B4 GTF2B NSA2 TP53RK ATP6V0D1 TANGO6 RPLP0 TAF1C TRMT5 TRMT112 PRPF8 EIF2B4 WDR18 CKAP5
RPL36A MRGBP PRIM1 H2BC7 LCE1E PGAM4 TSLIG1 EXOSC9 RACGAP1 RABL2A GTF3C4 SRSF11 HEATR1 FNTA SPDL1 IPO11 DYNC1I2 BRIX1 PSMD11 PSMB2 PRC1 SNRPD2 PAM16 EIF3A ARFRP1
VCY COPS5 PSMD2 UFD1 U2AF1 RPL6 EIF4A1 SEC63 FERMT2 WDR43 MCM5 PSMB5 PTPN11 SNAPC3 CHAF1B NCBP2 SNAP23 DONSON SEC13 TRAPPC8 COPS2 PPP1R8 H2AC14 LSM7 RRS1
BRF2 SRBD1 RPP38 ACTB RCL1 GTF3C1 TICRR NAT10 CHAF1A WDR75 ACTL6A CDK9 CDC45 TSR1 GPN1 TRNT1 EIF2B5 KIN RAD51 TLK2 RPLP2 ANAPC2 WTAP EXOC3 THOC5
TRAPPC1 KCMF1 SUPT16H RHOA IMP4 RSL1D1 RIOK1 DHX8 NUBP1 NOL9 MED27 BYSL H2BC15 CPSF2 WDR12 NUP88 ALG1L1P PABPC1 AKIRIN2 POLR3C GOSR2 EIF3D SNRNP25 DBF4 CFAP298
LSM4 ELP4 WDR83 DDX49 RPS27A RPL35 LARS1 ISCU GTF2E1 FBXO5 PLK4 UPF1 SLU7 MED30 ISG20L2 NOL6 HTATSF1 SNRNP27 RRP9 LTV1 RPA1 POP1 ZBTB11 DHX15 MCM6
UTP20 RABGGTA TOMM22 PSMB3 PSTK H2BC3 NOL12 RFC5 PSMA1 ARMC7 TFIP11 USP5 INTS9 SUPT6H QARS1 PWP2 NCAPG2 RBBP6 CDC42 CCNA2 UTP15 POLR3F CDH2 RPAP1 VPS28
AATF AAMP MCM2 TARS1 ELL KARS1 CSTF3 DDX18 GMPPB SRSF7 NKAP BRF1 EXOSC5 DCTN3 CFLAR DDX27 POLR2E AFG3L2 DDX41 RBM14 ALDOA CDS2 GRPEL1 WDR70 VPS25
RAD51C PAK2 ZFX DPH3 CRKL ZNG1A COPZ1 PFDN1 PELO PPP1R11 COPA HMGCR CCND1 CERS2 NCAPD2 RBM17 RPS24 UBB PNO1 NUP155 KRR1 PGD ANAPC5 METTL16 PMPCB
SBDS TAF1B PTK2 EIF3I BAP1 TUBGCP3 RPL18 ITGAV SYF2 EXOSC2 NOL11 EIF3E PDCD7 POLA2 EXOSC3 EIF4G1 DDX47 DDB1 RAE1 USP17L5 SLC35B1 MCRS1 ALG14 EIF2B3 ELMO2
CENPW INTS2 RPL14 TXNL4A SF3A1 RPS9 RABGGTB PSMC6 PSMB7 PSMB1 PPP1CB POLR2I NUDT21 FARSA DDX10 SPOUT1 PSMD13 IMP3 NOP2 EIF2S1 POLR2D HAUS1 COPE TUT1 ANAPC1
ALG11 U2AF2 HSCB PRPF4 WARS1 PCID2 MVK MTREX MED14 GINS2 ELP5 CRK SYS1 ATP6V0C CWC22 RRP7A LSG1 GTF3C2 BUD23 CDC123 RBM25 GNL3L RHOQ ANAPC4 GAPDH
TPR RPL27 DUT SDE2 CCT7 NUP133 NCAPH2 SCFD1 EXOSC6 YJU2 HAUS3 ELAC2 RAMAC ATP6V1E1 EIF2S3 POLR1H VARS1 PSMG4 PSMD14 PPP1R7 NRF1 PRPF38B CCT5 ALG5 PPP2R1A
RPP21 CRCP INTS7 NOL10 NUF2 SNRPB LAMTOR3 COPS8 GPS1 POLE HCFC1 SF3A2 BMS1 HINFP RPL4 DYNC1H1 NLE1 DMAP1 TOPBP1 CCNH MAD2L2 PRMT1 COPS6 STRAP NCKAP1
MED28 POLR1C ENY2 TMEM258 GNL3 PSMD4 PRKRA NEDD1 CDC73 SDAD1 ZCRB1 HSP90B1 MAT2A ZMAT5 CDK11A IFITM3 PSMA5 TUBGCP4 SPCS3 ZMAT2 MED31 POLR2L TRAPPC11 XRN2 PDRG1
RRP12 CDK7 GGNBP2 RPL35A NRDE2 SEPSECS MTBP FECH ARHGEF7 COG3 ELP1 PHAX ATR PYROXD1 PFDN2 SNAPC1 RNF113A POLR2H TNPO3 INCENP PABPN1 SNUPN LYRM4 POLR3E CTU1
MOCS3 GARS1 NOL7 MTOR POLD2 FCF1 RFC4 HSPA8 TEAD1 NOB1 TIMELESS RPS6 SNAPC2 RPS13 NOC2L EIF3J KRTAP5-10 SKA1 GNA12 DSCR4 EXOC5 NPAT DCTN6 RPL7L1 VCL
SEPHS2 ILF3 TONSL TOMM40 RFC3 PDCL POP7 URB1 UPF2 EXOSC4 RRM2 DIMT1 SRP68 BUB3 H2BC9 RACK1 CENPK PLRG1 SEC61G HAUS7 YAE1 UTP6 TPRKB UROD ERVW-1
PSMD3 LSM14A USP10 ELP3 RPL13A UTP25 MPHOSPH10 SENP6 TAF1 ZNHIT2 CDC50A RTCB HMGA1 MAGOH POLR2M RBBP4 RPL38 IPO13 GNL2 POTEJ XPOT NRBP1 U2SURP TAF1A FAM32A
EXOSC8 RAD17 RNMT ZNF335 TTK RFC2 POLR1E PPIL4 CENPM SRC MYC UBA2 KRTAP4-11 CDC5L C19orf53 NUP160 CCAR1 NUDC THOC3 TSG101 TMA16 EIF1 TBC1D3F PRAMEF6 TUBA1C
KANSL2 SDHC SMG6 PRPF6 BCAR3 TSEN2 NOP14 ZBTB35 ZNF574 ACTR1A CSNK2B ZNF705D MED17 CIAO2B MOB4 NHP2 MRTO4 RPAIN RIOK2 MED18 ATP6V1B2 IPO7 DHX33 SNAPC5 ATP5F1A
OSGEP H2BC4 SLC39A7 CCT2 TTC1 NCAPD3 GTF2H1 LCE1F AFG2B PSMD6 RBBP8 SIN3A AHCTF1 MIS12 UTP11 RPTOR NOP53 BCCIP EIF5 NOLC1 EIF3CL INTS4 KRTAP5-6 SRFBP1 ATP6V1D
SRRT NUP205 ZNF830 NUP214 TRAPPC2 NXF2 NGDN WDR3 POTEM NCAPG MMS22L SNRNP70 PNN HARS1 USPL1 SEC61B KPNB1 ERCC2 SAP30BP AK6 H2AC16 RNF4 RPN2 FBL CDC40
MYBBP1A ANLN RAPGEF1 SF3B1 WDHD1 NVL POLR1G TINF2 RPAP3 RNGTT DCTN5 EXOSC7 HAUS4 TGS1 SRP9 BRD4 LIN52 RARS1 SFSWAP PRPF3 YAP1 PPP1R2 CDC26 MCM4 EFL1
CDC6 YJU2B PPP1R12A RPL37 DPAGT1 MYH9 PFN1 RBM19 DHFR2 ZCCHC9 TRIM49D1 UBE2M CENPE SRPRA NAA20 ELOC SF3B2 TBCD RPS10 PSMA4 MPHOSPH8 HIRA VPS52 CRIPTO RPF1
TRAPPC5 TCOF1 DNAJC17 CENPN EEF1B2 CCDC86 BTBD7 TAF2 ATP6V1G1 UXT FIP1L1 PSMD1 BUD31 GBF1 RAD21 HNRNPC SNRPB2 GINS4 ZNF143 ARPC2 POLD3 TOP3A 729574 TOE1 FDX2
TEX10 BAK1 GGTLC2 GPKOW RIC8A CEBPZ TUBGCP6 CRCT1 BOP1 CHD4 TTF1 TAF7 EBNA1BP2 TERF1 RBSN ATP5MG SHQ1 NPLOC4 DNTTIP2 EXOC8 NOPCHAP1 PPA1 NAA38 LIMS3 PISD
GEMIN7 POP4 VPS35 TUBB MRPS21 MEPCE RPP14 DCTN2 RPL7 THOC7 ICE1 RPP30 CHERP ARPP19 NAA10 BCAS2 CTCF WDR36 CHMP6 SGO1 PSMD7 EFR3A DHX16 MASTL UBAP1
CNOT7 BET1 SMC1A DUXA TFDP1 PSMC1 NMD3 PKMYT1 EMC7 ELP2 GOLGA6A GEMIN5 EDF1 EIF2S2 TXN RSU1 DDX20 CSNK2A1 DDX46 PSMG3 NUP50 TXNRD1 GNB1L MAD2L1BP WDR25
GRWD1 RPS19BP1 EIF3M EIF3C DNAJA3 XRCC5 BMPR1A MED21 RRP15 GABPA METAP2 NSL1 ZWINT DNAAF10 PDCD5 UBE2C URI1 USP37 RPP40 RBBP5 ATP6V1C1 FGFR1OP2 UTP4 NUFIP1 PCF11
RMP64 YWHAZ STX18 SMC2 THOC1 EWSR1 DDX24 SPCS2 CAPZB SKA2 LCE1A DNAJC8 SSX4 EXOC2 ING3 LAGE3 NAA15 SEM1 ESS2 CDC37 POU2F1 AFG2A RRP1 H2AC15 TAF1D
RPS2 DDX59 MCM3 USP36 CACTIN RRAGA TMEM183A H2AC17 DDX5 SEH1L MRPL34 SRF OSBP EEF1G INTS6 POLR1A NCAPH POMP TRRAP ARCN1 RPS25 CCT4 GTF2A1 TBCA UBE2L3
LONP1 SFPQ MED26 ANKRD11 MTRF1L URM1 PPP1CA HAUS8 HUWE1 SLC25A38 INTS3 GTF2H2C DHX36 SSRP1 ARGLU1 CIAO1 GNA13 SAP18 PUM3 AK4 ILK SAMM50 SLBP GTF3C5 SEC61A1
ALYREF NDC80 KRTAP9-4 ZNG1C PPP1R10 RBM22 FOXM1 NOP10 PRPF18 CTR9 PMF1 METTL15 ATP6V0B BCLAF1 PFDN5 DHX38 EMC3 KRT86 RNPS1 TXNL4B HNRNPH1 HYPK URB2 WNK1 TOMM20
POLA1 INTS1 HGS ACTG1 VCF2 PELP1 GPN3 SINHCAF RBM39 LPAR1 LIAS CENPC CDCA8 TUBG1 BCAR1 IPO9 FSAF1 LCE5A AMBRA1 TAF10 TIPIN MFN2 ZNF207 RFT1 PREB
KRTAP4-2 SRRM1 TUBGCP2 REV3L RNPC3 FBLIM1 RBMXL1 RPS16 FBXO42 NDUFB3 DDX3X ATRN STIL SPRTN PWP1 SEC16A RANBP1 SRCAP CTU2 UTP14A DHX9 TAF12 CDC25B SYNCRIP H3-4
NOL8 FAM25A RTF1 SRP72 MRPS10 POLE2 HSPA5 AMD1 GINS3 MAGEA9B LAMTOR1 CHMP4B RPL28 ORC1 CLSPN SLC7A6OS RBMX2 PDPK1 GSK3B RAB1B ABCF1 TIMM9 NACA KRTAP19-6 COPG1
RMP24 ATP6V1H CLNS1A NOM1 DDX1 MANBAL ALG13 SPTSSA HAUS5 PNISR ACTR6 ATRIP UBE2V1 H2BC12 BDP1 KTI12 VEZF1 DIDO1 RPL26L1 USP8 ZBTB17 DDX23 PPIE KRTAP5-11 COX17
NFYC TRAPPC13 SKP1 KRTAP5-1 VPS18 CSNK2A3 TAX1BP3 BUB1B PRAC1 INO80 SETD5 SMAD4 RTF2 KRTAP5-8 LAMTOR4 UBA6 HEPN1 CDC23 XRN1 PPP1R15B H2BC6 HSBP1 DNAJB6 ATAD1 ZNF285
LETM1 OTOP1 RTRAF ZNF492 KAT5 COG1 VPS54 SMS EXOSC1 IDI1 PIGC SSB TPI1 PRP4K NUP153 CMTR1 SKA3 MDM2 PINX1 TCERG1 CCDC59 PIGY H2AZ1 CD3D USP7
VTI1B SRPRB WDR77 LRRC37A3 CENPL SPTLC1 STRADB CHCHD4 COPS4 UBE2S SOCS5 LAMTOR2 TEAD4 ARPC3 LDHA KRTAP12-4 SNRNP35 POM121C NT5DC1 TIMM13 ATP5F1B PARD3 PCBP2 KRTAP4-8 NDUFAB1
ZNF141 SNRNP40 LSM6 KIF14 COG4 ANAPC11 COX7B RASA4 SSX2 CPSF1 CINP MPHOSPH6 WDR5 CIAPIN1 WWTR1 PKN2 AGAP5 STT3A EXOC7 OGT PMPCA UBA1 RAD1 NUP93 EXOC1
GRB2 SPRR1B ABHD17A TMA7 KMT2D AHCYL1 CPSF4 TBC1D10B TLN1 GTF3C3 KRTAP21-1 TRAM1L1 PRAMEF5 GUK1 NUP54 YTHDF2 BUD13 DEXI PHF5A H2AJ ST3GAL1 MED29 RELA COG6 RBM10
AK2 CCNB1 SURF6 MESD AKR1B15 SBNO1 ABT1 MSTO1 UTP23 WASF2 EEF2KMT ZNF236 CLEC18B DSN1 RPE KANSL3 SLMAP PAK4 ATP5PF IK PARL IMMT EGR2 GTF3A NUP43
MYL12A PPAN BANP ALG10B BANF1 ATF4 PRMT5 TRIM49 ECT2 UPK3BL1 LGALS9C HSPA9 HBS1L VBP1 PTMA HNRNPD TYRO3 PA2G4 GGTLC1 VIRMA TBL1XR1 PNKP MPRIP KRT8 RBM8A
BMF PRPF31 MCM10 GTF2H2 CTBP2 NUP62 DR1 KCTD10 MGAT1 SMG1 AMY1B CHCHD3 VPS72 ATXN7L3 HPCAL1 RPAP2 PGK1 TMED10 SASS6 DDA1 VOPP1 INTS5 CUL3 ATP5F1D IGLON5
RPL22L1 PMF1-BGLAP ZNF593 PRKCI CDK12 H3C13 POLR1D H2BC11 DDX6 POU5F1 WDR82 RAB10 PGAP6 OSTC DRD5 SRSF6 TGFBRAP1 FAM91A1 BZW1 PGAM1 DOCK5 SPDYE1 SVBP NUBP2 NUP98
GLRX LYZL2 FKBP9 LSM10 MRPL36 MIS18BP1 UQCRFS1 GLE1 NAA25 UQCR11 EAF1 ATP5MC2 PPRC1 EMC1 ELOVL1 SETD1A CHMP7 SPTLC2 LLPH TAF8 RBM42 TIMM10 AP1S2 CAPRIN1 BMP2K
MED9 ILF2 WDR24 MCPH1 NBAS PSMD8 TTI1 ZNF559 COG8 AURKA ZNF431 ATP6AP2 BARD1 EIF5A MAGEA2 HIGD2A TSEN54 UBE2NL TBCE NDUFB9 H2BC8 TIMCC SMC5 PCYT1A EXOSC10
MICOS10 GMPS SRSF10 LIMS1 GABPB1 SLC25A5 C8orf44 KRTAP9-6 ENAH KLF5 RRP36 SMC6 RBM48 UTP18 HNRNPM BRI3 TUBG2 PDSS1 RFC1 TTI2 ESF1 EIF1AY ORC5 NIT2 BRD2
H2AC20 TBL3 DGCR6 BACC1 PTAR1 CIAO2A DNM1L H2BC13 CTAG1B GEMIN6 PRR13 LIG1 RPN1 HMGCLL1 BPTF PTTG1 INS GFER VCX2 RALBP1 TGIF1 PARN CEND1 VPS29 ATP5F1C
APOOL KLRC2 TOP1 KANSL1 NDE1 PLA2G12A RCC2 DPM3 NUMA1 CXCL2 RINT1 PTMS CACYBP NSMCE4A ATXN10 METAP1 TRMT10C NCOR1 SSBP3 EIF2B1 LIN37 ZNF429 PIGU PPIP5K2 GTF2F1
SPRR2G MED8 CEP85 SLC2A1 RNF20 TXNDC9 CPSF6 KRTAP10-3 AKR1D1 MAX TOR1AIP2 NASP ARHGEF12 RSPH9 CSRP2 CMC1 VPS13D DEFB129 LCE2C LMO7DN DMRTC1 HAUS2 ATAD5 HLA-B NHLRC2
PFDN6 POLR3H SLC9B1 FKBP1A AK3 NUMB LIN9 PCBD2 ZC3H8 VDAC1 DTYMK TBCC GRAP UBR5 ZNF730 CWF19L2 BNIP3 ANKRD65 GNB2 KRTAP21-2 HLA-A GAR1 PTPN23 SCGB1C1 SOFU1
FBXW11 NPM1 ZNHIT1 ZC3H13 RHOG CKS2 LGALS9 EPC2 TUBD1 WBP11 FIBCD1 CLASRP PRPF40A DMRTC1B ATP5PD PIGL MIOS TUBGCP5 IFNA1 KNL1 MMS19 AP3S1 AZI2 KRTAP10-9 C12orf75
MFNG AFDN ATP5PO BRD1 PPP2R5C ATP5MC1 DENND10 SPAG5 FAM133B CENPI COX6A1 TMEM14B RCN1 PRDX2 ZNF468 PALB2 DPPA3 MCTS1
